Gene list: VPS45
Species: Homo sapiens
Database: Harmonizome dataset LINCS L1000 CMAP CRISPR Knockout Consensus Signatures
Description: vacuolar protein sorting 45 homolog (S. cerevisiae). Vesicle mediated protein sorting plays an important role in segregation of intracellular molecules into distinct organelles. Genetic studies in yeast have identified more than 40 vacuolar protein sorting (VPS) genes involved in vesicle transport to vacuoles. This gene is a member of the Sec1 domain family, and shows a high degree of sequence similarity to mouse, rat and yeast Vps45. The exact function of this gene is not known, but its high expression in peripheral blood mononuclear cells suggests a role in trafficking proteins, including inflammatory mediators. Multiple alternatively spliced transcript variants have been found for this gene. [provided by RefSeq, Jul 2013] (NCBI Entrez Gene Database, 11311)
Link: https://ncbi.nlm.nih.gov/gene/11311
Set type: gene perturbation
Association: gene-gene associations by differential expression of gene A following perturbation of gene B
Measurement: gene expression by L1000 assay

Increased expression (249):
GAPDH, KRT7, KRT18, DSP, L1CAM, SLIT2, COL15A1, PRDX2, ASS1, KRT8, MAGEA3, MBOAT7, ACAA1, NID1, PNN, DKK1, AURKB, MSX1, EDN3, ASAP1, KLF6, S100A10, GPI, CASP2, GOLGA8A,
GULP1, ENPP2, PEX2, IFRD2, MAB21L2, EZR, STC1, GBP2, TFDP1, POLG2, ID3, EIF4EBP1, MGLL, HACD3, RIOX2, GLT8D2, FOXF1, ACKR3, GCH1, TCP1, DHRS2, TFF3, EEF1A2, ZNF232, TXN,
PCBP1, GOT1, ADI1, SPINK1, LRRFIP1, CD40, AOX1, ROBO1, MTUS1, S100A7, MGP, MAGEA1, DAP, MAGEA11, BCAT1, PSCA, ALDOA, S100A2, COL14A1, SLC7A11, ALB, CD99, RUVBL1, CHGB, TFPI,
SLC35G2, MAGEA12, EFEMP1, PSMB1, ELF1, HSP90AA1, MT1H, MTA1, CPT1A, CNR1, MAGEA4, MT2A, U2AF1, MECOM, GRHPR, EIF2S3, IARS2, IL6, CCT8, MDFIC, APOLD1, FOXF2, COL6A1, BAG3, DYNLT1,
RAB25, PBK, PCK2, PMAIP1, CPS1, MXI1, PDK4, HBP1, ZNF207, F2RL1, MRPL18, HDAC1, RUNX1T1, GTF2H2B, DST, GSTA1, TAGLN2, HERPUD1, MAL, TBC1D1, TGFBR2, CCNA2, HSP90B1, FHL1, WDR1,
EMP2, CTSC, SNRPB, MYBL2, AKR1B10, ASF1B, ANKRD28, FGFR1, MAB21L1, ATP6V1A, SNAP25, TRH, SRSF1, HLA-B, NEAT1, BCAR3, HSPA4, LASP1, MFAP4, ETS1, FAM120A, INHBB, PBX3, FZD2, NKTR,
ID1, HOOK2, SFRP1, HMGN1, GOT2, EMCN, DMTF1, PCK1, ADGRL4, VWF, VPS28, ENO1, PLS3, LPIN2, EXOC5, CLPX, PSMC3, VPS35, TGIF1, ACKR1, FKBP5, ABLIM3, TMEM43, SRP14, PTCH1,
CSNK2B, RHOBTB3, YES1, ETFB, LRRN3, SEC14L1, TUBB2A, TWIST1, RBM5, C7, XPC, ECH1, AK2, MARCHF5, MT1E, TAF1A, MT1G, TENT4A, CTSA, LAMA2, FABP4, PALLD, FBL, IL1B, FZD10,
IDE, CCT5, MST1R, GHITM, GMDS, ISG15, TIMP1, SPTSSA, LUM, MOB1A, PDE2A, TMBIM6, RBBP7, SETD5, CDH5, CNBP, BRINP3, DAXX, TWSG1, VTN, WLS, TPBG, DUSP11, CCT7, SOX17,
SHCBP1, DLST, MT1HL1, GRB14, FADD, UBE2E3, ETFA, TBP, LOXL2, ATP5F1B, TFF1, CDC123, XPO7, SRSF4, AP3B1, DSTN, CMAHP, HSPD1, TACC3, ADIPOR2, SEMA3A, GOLPH3, RAB3GAP2, HOXB6

Decreased expression (248):
LCN2, CASP10, LTF, ALOX5, ENC1, PROM1, TPSAB1, MMP7, CHP1, RNASE1, PRUNE2, IPO13, TNFSF10, NPY, ITGAM, PRKCB, CRYAB, LST1, LSM5, FCER1G, PLBD1, TCN1, KAZN, HBD, TSPYL5,
MAP7, GPRC5B, PTK2B, EFNB2, CTSD, SLC44A4, MMP8, MYB, EIF1AY, ALOX5AP, GUCY1A1, CPA3, CFB, NFKBIE, S100A9, NIBAN1, MXRA7, KLHL21, SNCA, DAPK1, PDZK1IP1, SIRT3, FCN1, APOC1, HMGCS1,
WT1, H2BC5, ICAM2, CHI3L1, FPR1, CD300A, TENT5C, AIF1, CYBB, PTK2, TARP, SYNE1, S100A8, GALC, GUCY1B1, PRG2, SPINK2, PHACTR1, OLFM4, CEACAM8, ABCC4, GSAP, DLK1, KDM5D, SERPINI1,
EFHC2, PTPRD, CYP1B1, TMEM158, XCL1, CST7, TRIB2, SUCO, BCL2A1, SH3BGRL, GALNT1, MBL2, C1QB, NRIP3, BPI, TYROBP, MMP9, KLF10, SLC15A2, SGMS1, ZC3H12A, MS4A4A, SLC7A7, H1-2, DEFA4,
CD48, RNASE6, JAG1, FYB1, HTRA1, LXN, GAS1, FAM30A, NME4, LPAR6, SLCO4C1, CRISP3, BBOX1, CXCL10, MNDA, GNG7, TNFAIP3, NME5, FAM107A, ITGAV, SIRPA, FCGR2B, S100A12, PSTPIP2, KCNS3,
MAF, COG7, CLGN, AMD1, CAPN3, TPST2, SLA, FCGR2A, HAVCR1, SPON1, CLEC7A, RNF19B, VWA5A, GZMA, CD84, IGLL1, FGR, RPL36, TCEAL1, SLC38A6, NNMT, RNF144A, FAM171A1, RNASE3, APOBEC3G,
FRMD4B, LDHB, SELPLG, LDLRAD4, MAGED1, RNASE2, PLAAT4, IFRD1, GSDME, PTP4A3, IL2RG, GPNMB, SCN3A, BIN2, CCND2, SAMSN1, NKX3-1, MSMB, HSPA2, SOD2, CCL5, CLC, CHI3L2, VAV3, G3BP2,
BIN1, SLC26A2, PECR, METTL9, CPB1, DPYSL2, RUBCNL, PDZD8, LGALS2, VEGFA, EMP3, KAT2B, RARRES1, ITM2A, NPC2, CYBA, EPHA4, C1QA, RGS10, STUB1, SLC6A12, CCNB2, FXYD2, ORC4, IRF7,
GJA1, CLCN3, CD14, SLPI, IER5, ATP8B1, IQCK, TLE4, LGR5, TNFAIP8, NKG7, DEGS1, NAMPT, IDO1, TUBB4A, CD38, SNX10, TIMM9, STAB1, COBL, AMACR, CENPU, UGCG, SCPEP1, DDX3Y,
LBH, RGS1, C5AR1, BASP1, SLC7A8, SIK1, MSR1, SOX10, ZNF124, CPVL, TUBA4A, GZMK, MARCHF1, VTCN1, NCF1C, CTSG, REXO2, PLK2, MFHAS1, CSTA, UROD, ZNF264, LAPTM5
